Set: SARS
Species: Homo sapiens
Database: Enrichr library LINCS L1000 CRISPR KO Consensus Sigs
Set type: genes differentially expressed after knockdown, knockout, mutation or overexpression of the named gene
Resource: https://maayanlab.cloud/sigcom-lincs/#/Download

Up-regulated or higher (234):
ABLIM1 ACSL1 ADCY3 ADGRL4 ADIRF AGR2 AKR7A3 ALCAM ALDH1A2 ALDH2 ALDH6A1 ALDOB ANGEL2 AQP3 ARG2 ARMCX2 ASNS ASPM ATF1 ATF4 ATP11B ATP2B1 BCAT1 BGN BHMT
BIRC5 C7 CA9 CADPS2 CBS CCNA2 CCNB2 CD2 CD40 CD46 CDC42BPB CDCA4 CEBPG CENPF CEP55 CERK CHAC1 CHEK2 CHRDL1 CIT CKS1B CLDN10 CNPY3 COBLL1 COL1A2
CPVL CRIP1 CRIP2 CRISP3 CSTA CTH CXCL12 CXCL9 CYFIP2 DAPK1 DCAF10 DCXR DDIT4 DEK DHCR7 DHTKD1 DLGAP5 ECHS1 EIF2AK1 EIF4EBP1 ELN ENPP2 ENPP4 ESR1 EXOSC8
EXT1 F3 FBLN5 FBP1 FBXO21 FBXO3 FBXW2 FOXM1 FST FSTL1 FUT1 GAPDH GATA2 GCA GCH1 GOT1 GREM1 GSTA1 GSTA4 GSTT1 GTSE1 HADH HAPLN1 HAX1 HERPUD1
HLA-DPB1 HLA-DQB1 HMGB2 HNRNPH3 HSPA13 ID1 IDO1 IGFBP5 IMPA2 INSIG1 ISCU ISOC1 KCNE4 KDM3A KIF11 KIF14 KIF15 KIF20A KIF4A KL KLHDC2 KRCC1 LANCL1 LOX LRIG1
LTBP1 LUM LYZ MAMLD1 MANSC1 MICU2 MIOS MMUT MOCOS MTHFD2 MYH11 MYLK NEK2 NELL2 NFASC NPR3 NPY1R NQO2 NSMCE4A NTS NUDCD3 NUDT1 NUP37 NXN OIP5
OLFM4 PAPSS2 PBX1 PCK2 PDGFC PFKL PHGDH PIP4K2A PKP4 PLPP3 PODXL PPP1R1A PPP1R3C PRDX2 PRKD1 PRUNE2 PSAT1 PSIP1 PSPH PTGIS PWP1 PXMP2 PYCR1 RAD21 RAMP3
RARRES2 RFC2 RHOT1 RNASEH2A ROR1 RPA3 RPS4Y1 RPS6KA2 SCD SCNN1A SDC1 SELE SH3YL1 SHMT2 SLC17A3 SLC1A4 SLC1A5 SLC38A2 SLC3A2 SLC47A1 SLC6A8 SLC7A1 SLC7A11 SLC7A5 SLIT2
SNX11 SORD SPINT2 SRP9 STC2 STEAP1 TBC1D16 TBL1X TCEA1 TEK TFF1 TFF3 TM7SF2 TM9SF3 TMEM267 TMEM47 TMSB15A TMT1A TNS1 TPBG TPCN1 TRIB3 TROAP TSC22D3 TXNIP
USP7 VCAM1 VEGFA VWF WNT5B WWC3 XBP1 XPOT ZDHHC6

Down-regulated or lower (246):
ABHD3 ADA AHCYL2 AHSA1 AKAP12 ANKRD36 APOD APOL2 AREG ARL6IP5 ATF3 BAG3 BAMBI BAZ1A BCL3 BEX1 BID BIK BMP2 BTG2 C3 CA2 CADM1 CAPN2 CCDC88A
CD44 CDC42 CHORDC1 CHP1 CKB CLEC2B CLPX CLTB COL7A1 COL9A3 COLEC12 CRABP1 CTSH CX3CR1 CXCL13 CXCL8 CXCR4 CYBB DLK1 DNAJA1 DNAJB1 DNAJC2 DNMT3A DTNA EDN3
EGLN1 EIF2AK2 EIF5A ELF4 ELK3 EMP1 EMP3 ENAH FAR2 FBXO2 FGB FGF1 FN1 FOXD1 FTH1 FYB1 GADD45A GAS7 GEM GLA GLUL GNG5 GNL2 GPRC5A GPRC5B
GSR HACD1 HACD3 HERC5 HERC6 HLA-DQA1 HMOX1 HSPA1A HSPA2 HSPA6 HSPB1 HSPE1 HSPH1 ID3 IER5 IFI27 IFI44 IFI44L IFI6 IFIH1 IFIT1 IFIT2 IFIT3 IFT25 IGF2BP3
IGF2R IGSF3 IKBKE IL17RB IL18 IL1RN IL6R INA IRF7 IRS2 ISG15 ITGAM JMJD6 JPT1 JUN KCTD12 KLHL24 LAMC2 LEF1 LGALS3BP LGALS9 LIMK2 LPAR6 LRP4 MAF
MAFB MAGEA12 MAGEA3 MAGEA6 MAP7D1 MARCKSL1 MBOAT7 MICAL1 MLF1 MMP7 MMP9 MRPL18 MT1E MT1F MT1G MT1H MT1X MVP MX1 MX2 MYBPC1 MYO1B NCF2 NEFH NEFM
NFAT5 NINJ1 NPIPB3 NRCAM NRIP3 OAS1 OAS2 OAS3 PABPC4 PARP12 PCLAF PDGFA PLEKHB1 PLK2 PMP2 PNMA8A PON2 PON3 POU2AF1 PPIF PRAME PSMB8 PTGER2 PTGER4 PTHLH
QPRT RAB4A RALA RCBTB2 RELB RGS19 RGS2 RHOC RNASET2 RNF128 RPP38 RSAD2 RTCA RUBCNL S100A10 S100A8 S100B SAMD9 SCD5 SCPEP1 SEMA3C SERPINF1 SERPINH1 SFRP4 SFTPB
SIK1 SLC26A3 SLC2A3 SLC2A5 SLC2A6 SLC75A1 SOX4 SOX9 SP100 SP110 SPATS2L SPINK1 SPR SPTBN1 ST6GALNAC2 SYCP2 SYNGR3 TAP1 TARBP1 TBX3 TCIRG1 TCL1A TCP1 TENT5A TGFBI
TM4SF1 TNFAIP3 TNFSF10 TPPP3 TRAF3IP2 TRIM22 TTR TUBB2A TUBB2B TYMS UCP2 USP3 VAMP1 VDR XAF1 ZC3HAV1 ZCCHC2 ZG16 ZIC1 ZNF512B ZW10
